Organism: Homo sapiens
Source: Enrichr library Table Mining of CRISPR Studies
Set type: hits from tables of published CRISPR screens

Genes (15):
C12orf42 CA8 SNX19 TBC1D5 CNKSR2 IMMP2L PJA1 LINC01619 ZSWIM6 BRINP2 PRKD1 CNTN4 PODXL TCF4 MIR548AJ2

Gene list: Study grb assigned pgc overlapping, PMC6906185 (Table1)
Study: PMC6906185
